Organism: Mus musculus
Source: Enrichr library RNA-Seq Disease Gene and Drug Signatures from GEO
Set type: genes differentially expressed between conditions of a GEO RNA-seq study
Resource: http://www.ncbi.nlm.nih.gov/geo/

Up-regulated or higher (498):
Abr, Acod1, Acp5, Actb, Actg1, Actn1, Actr2, Actr3, Adgre1, Akr1a1, Aldoa, Anpep, Anxa1, Anxa2, Anxa3, Anxa4, Apoe, Arhgdia, Arhgdib, Arpc1b, Arpc2, Ass1, Atp11a, Atp1a1, Atp5f1b,
Atp6v0c, Axl, B2m, BC005537, Birc3, Bst2, Btg1, C1qa, C1qb, C1qc, C1ra, C1s1, C3, C4b, Calm1, Calr, Canx, Capg, Ccdc88b, Ccl4, Ccl5, Ccl6, Ccrl2, Cd14, Cd177,
Cd274, Cd300lf, Cd44, Cd52, Cd53, Cd63, Cd68, Cd74, Cdc42, Cfb, Cfl1, Cflar, Chi3l1, Ciita, Clcn7, Clec4d, Clec4e, Clec7a, Clic1, Clic4, Clu, Cndp2, Col1a1, Col1a2, Col3a1,
Col4a1, Col4a2, Col5a2, Coro1a, Cotl1, Cp, Csf1, Csf2rb, Csf3r, Cstb, Ctsa, Ctsb, Ctsc, Ctsd, Ctsh, Ctsl, Ctss, Ctsz, Cxcl10, Cxcl13, Cxcl15, Cxcl16, Cxcl5, Cxcl9, Cyba,
Cybb, Cyth4, Dram1, Dtx3l, Dusp1, Dync1h1, Eef1a1, Eef2, Efhd2, Ehd1, Eif4a1, Eif4g2, Eif5a, Eno1, Errfi1, F10, F830016B08Rik, Fbxl5, Fcer1g, Fcgr2b, Fcgr3, Fgl2, Flna, Fn1, Fpr2,
Fth1, Ftl1, Fxyd5, Gabarap, Gbp10, Gbp2, Gbp2b, Gbp3, Gbp4, Gbp5, Gbp6, Gbp7, Gbp8, Gbp9, Glrx, Gm10275, Gm12250, Gm13394, Gm15459, Gm15500, Gm28661, Gm43302, Gm7336, Gnai2, Gns,
Gpi1, Gpnmb, Gpx1, Grina, Grn, Gvin2, Gvin4, H13, H2-Aa, H2-Ab1, H2-D1, H2-DMa, H2-DMb1, H2-Ea, H2-Eb1, H2-K1, H2-K2, H2-M2, H2-Q10, H2-Q4, H2-Q6, H2-Q7, H2-T11-ps, H2-T23, H3f3b,
Hcar2, Hck, Hcls1, Hdlbp, Helz2, Herc6, Hexa, Hif1a, Hmox1, Hnrnpa2b1, Hnrnpf, Hp, Hsp90aa1, Hsp90ab1, Hsp90b1, Hspa5, Hspa8, Hyou1, Icam1, Ifi30, Ifi44, Ifi47, Ifit1, Ifit2, Ifit3,
Ifitm1, Ifitm3, Igha, Ighg1, Ighg2b, Ighg2c, Ighg3, Ighm, Igkc, Igkv1-110, Igkv1-117, Igkv1-88, Igkv3-12, Igkv4-59, Igtp, Iigp1, Iigp1c, Ikbke, Il18bp, Il1a, Il1b, Il1rn, Il2rg, Il4i1, Il4ra,
Iqgap1, Irf1, Irf7, Irf8, Irgm1, Irgm2, Isg15, Itga3, Itgal, Itgam, Itgax, Itgb2, Itih4, Jak2, Jchain, Junb, Klf6, Krt18, Krt8, Lamc2, Lamp1, Lamp2, Lamp3, Lap3, Laptm5,
Lars2, Lasp1, Lcn2, Ldha, Lgals1, Lgals3, Lgals3bp, Lgals9, Lgmn, Lilrb4a, Lilrb4b, Litaf, Lpl, Lrg1, Lrp1, Ly6a, Ly6c1, Ly6c2, Ly6e, Ly6i, M6pr, Malt1, Mapkapk2, Marcksl1, Mcl1,
Mgp, Mmp12, Mmp14, Mpeg1, Ms4a6c, Ms4a6d, Msn, Msr1, Mt2, Psap, Mtpn, Muc4, Muc5b, Mvp, Mxd1, Myh9, Myl6, Myof, Nadk, Nampt, Ncf1, Nckap1l, Neurl3, Nfkb2, Nfkbia,
Nlrc5, Noct, Nopchap1, Nos2, Npc2, Npm1, Nrp2, Oas3, Oasl2, P4hb, Parp14, Parp9, Pdia3, Pdia4, Pdia6, Pdpn, Pfkfb3, Pfn1, Pgam1, Pgk1, Pigr, Pim1, Pkm, Pla2g7, Plac8,
Pld3, Plek, Plekho2, Plin2, Plxnb2, Ppia, Ppib, Prdx1, Prdx5, Prkcd, Cap1, Psmb10, Psmb8, Psmb9, Psme1, Psme2, Ptafr, Ptges, Ptma, Ptpn6, Ptprc, Rab5c, Rab7, Rac2, Rack1,
Retnla, Rnaset2a, Rnaset2b, Rnf149, Rnf19b, Rnf213, Rnh1, RP24-560O24, Rpl10-ps3, Rpl13a, Rpl17, Rpl18, Rpl19, Rpl3, Rpl32, Rpl4, Rpl41, Rpl6, Rpl7, Rpl7a, Rpl8, Rplp0, Rplp1, Rpn1, Rpn2,
Rps12, Rps14, Rps15a, Rps2, Rps24, Rps27a, Rps3, Rps4x, Rps6, Rps9, Rpsa, Rrbp1, Rsad2, S100a11, S100a6, S100a8, S100a9, Saa3, Samd9l, Samhd1, Sat1, Sbno2, Scd1, Sdc1, Sdcbp,
Sec61a1, Selenbp1, Serinc3, Serp1, Serpina3f, Serpina3g, Serpina3n, Serpinb9, Serping1, Serpinh1, Sftpa1, Sftpd, Sgk1, Sgpl1, Spp1, Shisa5, Sirpa, Slc11a1, Slc15a3, Slc25a5, Slc38a6, Slc39a8, Slc3a2, Slc7a2, Slfn2,
Slfn4, Slpi, Socs3, Sod2, Xdh, Sppl2a, Sqstm1, Srgn, St3gal1, Stat1, Stat2, Stat3, Steap4, Surf4, Susd6, Syk, Tap1, Tap2, Tapbp, Tapbpl, Tcirg1, Tgfbi, Tgm2, Tgtp1, Tgtp2,
Thbs1, Timp1, Tln1, Tlr2, Tmbim6, Tmed2, Tmem176a, Tmem176b, Tmsb4x, Tnfaip2, Tnfaip3, Tnfrsf1b, Tnip1, Lcp1, Tpi1, Tpm3, Tpm4, Tpt1, Trafd1, Trf, Trim30a, Tspo, Tuba1b, Tubb4b, Tubb5,
Txn1, Txndc5, Tyrobp, Uba1, Uba7, Ubb, Ubc, Ubd, Ube2d3, Ube2l6, Ucp2, Unc93b1, Vamp8, Vasp, Vcam1, Vcp, Vim, Vmp1, Wars1, Wdr1, Xbp1, Zbp1, Znfx1

Down-regulated or lower (497):
Abca5, Abca8a, Abcb1a, Abcd3, Abi3bp, Ablim1, Ablim3, Acaa2, Ace, Acer2, Acoxl, Actc1, Acvrl1, Adamts10, Adarb1, Add3, Adgre5, Adgrf5, Adgrg6, Adgrl1, Adgrl4, Adh1, Afap1l1, Ager, Ahnak,
Akap12, Akap5, Akt3, Alas2, Aldh1a1, Aldh1a7, Aldh2, Aldh6a1, Amotl1, Anapc5, Angpt1, Ank3, Ankrd33b, Ankrd50, Antxr1, Aox1, Aox3, Apc, Apln, Aplnr, Aplp2, Aqp1, Arap2, Arap3, Por,
Arhgap29, Arhgap31, Arhgef12, Arhgef15, Armcx4, Arrb1, Atp1a2, Atp2a3, AU021092, Baiap2l1, Bcam, Bmp6, Bmpr2, Bpifa1, Btbd3, C130074G19Rik, C7, Ca3, Ca4, Cadm1, Calcoco1, Calcrl, Cald1, Caskin2, Cat,
Cav1, Cav2, Cavin1, Cavin2, Cbr2, Ccdc85a, Ccser2, Cdc42bpg, Cdh11, Cdh13, Cdh5, Cdk14, Cdkl5, Cdo1, Cds2, Ces1d, Cfh, Chia1, Chpt1, Cldn18, Cldn5, Clec14a, Clec1a, Clec3b, Clic5,
Clstn1, Cmtm4, Col12a1, Col13a1, Col14a1, Col23a1, Col4a3, Col4a4, Col4a5, Cped1, Cpm, Crebl2, Ctla2a, Ctnnb1, Ctnnd1, Cyb5a, Cyb5r3, Cyp2a5, Cyp2b10, Cyp2f2, Cyp4b1, Cyth3, Cytl1, Cyyr1, Dab2ip,
Dennd5a, Deptor, Dlc1, Dock6, Dock9, Dpep1, Dpp4, Dpt, Dst, Dstn, Dync1li2, Ece1, Ednrb, Efemp1, Efnb2, Egfl7, Egflam, Ehd2, Ehd4, Elapor1, Emcn, Emp1, Emp2, Enpep, Entrep1,
Epas1, Nbl1, Epb41l2, Ephb4, Ephx1, Erg, Ets1, F2r, Fabp4, Fbln5, Fermt2, Fgd5, Fgf1, Fgfr3, Fhl1, Fkbp9, Flt1, Fmo1, Fmo2, Fmo3, Fnbp1l, Foxf1, Frmd6, Fzd4, Gabrp,
Galnt18, Garre1, Gata2, Gng11, Gpam, Gpc3, Gpihbp1, Gprc5a, Gpx3, Gsn, Gsta3, Gstm1, Gstm2, Gucy1a1, Gucy1b1, Hba-a1, Hba-a2, Hbb-bs, Hbb-bt, Hc, Hecw2, Heg1, Hipk2, Hmbox1, Hmcn1,
Hmgcs2, Hopx, Hpgd, Hs2st1, Hsd11b1, Hspg2, Hyal2, Icam2, Ids, Igfbp2, Igfbp3, Igfbp5, Igfbp6, Impdh1, Inmt, Itga1, Itga8, Itgb1, Itpkb, Ivns1abp, Jcad, Jup, Kank3, Kctd10, Kdr,
Kif1b, Kit, Kitl, Klf9, Klhl24, Klhl5, Krt79, Lama2, Lama3, Lbh, Ldhb, Lepr, Lgi3, LHFP, Lifr, Limch1, Lims2, Lmo7, Lpcat1, Lrat, Lrp2, Lrp4, Lrp6, Ltbp4, Lyve1,
Lyz1, Macf1, Magi3, Mal2, Mamdc2, Maoa, Mapt, Mcam, Mfap4, Mgll, Mical2, Mid1ip1, Mme, Mmp15, Mprip, Mrc1, Mrc2, mt-Atp6, mt-Co1, mt-Co2, mt-Cytb, mt-Nd1, mt-Nd2, mt-Nd4, mt-Nd4l,
mt-Nd5, mt-Nd6, Mtcl1, Mtss2, Mturn, Mtus1, Mxd4, Mxra8, Myct1, Myh10, Myh11, Myh14, Myh6, Myl12b, Myl4, Myl7, Myl9, Mylk, Myo1b, Myo5c, Myo6, Myzap, Nav2, Ncald, Nckap5,
Ndnf, Ndst1, Nectin3, Nedd4, Neo1, Net1, Nfib, Nherf2, Nhlrc2, Nostrin, Notch4, Nox4, Npnt, Npr1, Npr2, Npr3, Nr1d1, Ear2, Nr3c1, Nrep, Nrp1, Ntn4, Oaz2, Ogn, Pakap,
Pals1, Pam, Pamr1, Paqr7, Pcdh1, Pcolce2, Pde3a, Pde5a, Pde8b, Pdgfra, Pdzd2, Pea15a, Pecam1, Pgrmc1, Phactr1, Phactr2, Piezo2, Pitpnc1, Pja2, Plagl1, Plce1, Plcg1, Plekhb1, Plod2, Pls3,
Pltp, Plvap, Plxdc2, Podxl, Pon1, Postn, Ppm1f, Ppp1r16b, Ppp1r9a, Prdx6, Prelp, Prex2, Prickle1, Prickle2, Prkci, Pkd2, Prx, Ptpn14, Ptprb, Ptprd, Ptprg, Ptprm, Pxdn, Pmp22, Tns1,
Qki, Ramp2, Rapgef5, Rasal2, Rasgef1a, Rasgrf2, Rasgrp3, Rassf8, Raver2, Reps2, Rnase4, Rnf144a, Rock2, Rtkn2, Cd36, Scd2, Scel, Scgb3a2, Scn3a, Scn3b, Scn7a, Scnn1b, Scube2, Sec14l3, Selenop,
Sema3a, Sema3b, Sema3c, Sema3e, Sema3g, Sema6d, Sftpb, Sftpc, Sh3bgrl, Sh3pxd2a, Shank3, She, Slc16a11, Slc16a9, Slc29a1, Slc34a2, Slc43a3, Slc4a5, Slc7a10, Smad6, Smarca2, Smurf2, Sned1, Snrk, Sorbs3,
Sort1, Sox18, Sox4, Sparcl1, Specc1l, Spock2, Spry1, Sptan1, Sptbn1, Stard13, Stard9, Stmn1, Stmn2, Syne1, Syne2, Synm, Tagln, Taok2, Tbx2, Tbx3, Tcf21, Tcim, Tead1, Tef, Tek,
Thbd, Thbs3, Thra, Tie1, Timp2, Tjp1, Tm4sf1, Tmcc2, Tmcc3, Tmem100, Tmem204, Tmem245, Tmem63b, Tmod1, Tmt1a, Tnnt2, Tns2, Tnxb, Tpm1, Tppp, Tppp3, Trp53bp2, Tsc22d1, Tspan12, Tspan13,
Tspan15, Tspan18, Tspan2, Tspan7, Tspan9, Ttn, Twsg1, Txnip, Upk3b, Ushbp1, Utrn, Vcl, Vegfa, Vwf, Wfdc1, Wwp1, Wwtr1, Zbtb20, Zbtb4, Zeb1, Zfp652, Zmynd11

Gene list: LPS Lung 5 ug-mouse GSE64027
Study: GSE64027
